# CPC006 MCF7 6H-qs 11-10.0

Organism: Homo sapiens
Source: Enrichr library LINCS L1000 Chem Pert
Set type: genes differentially expressed after treatment with a drug or compound
Resource: https://clue.io/

Up-regulated or higher (45):
- CPNE6 (copine 6)
- ESR1 (estrogen receptor 1)
- GCLC (glutamate-cysteine ligase catalytic subunit)
- CEP290 (centrosomal protein 290)
- CCL5 (C-C motif chemokine ligand 5)
- CFH (complement factor H)
- CDC20 (cell division cycle 20)
- FAM149B1 (family with sequence similarity 149 member B1)
- SYK (spleen associated tyrosine kinase)
- CLN8 (CLN8 transmembrane ER and ERGIC protein)
- CAPN10 (calpain 10)
- ALG12 (ALG12 alpha-1,6-mannosyltransferase)
- CREB3L1 (cAMP responsive element binding protein 3 like 1)
- DBH (dopamine beta-hydroxylase)
- AGK (acylglycerol kinase)
- BHLHE40 (basic helix-loop-helix family member e40)
- PRPF18 (pre-mRNA processing factor 18)
- ARID5B (AT-rich interaction domain 5B)
- AMACR (alpha-methylacyl-CoA racemase)
- CHD8 (chromodomain helicase DNA binding protein 8)
- CDC40 (cell division cycle 40)
- APEH (acylaminoacyl-peptide hydrolase)
- CDC14B (cell division cycle 14B)
- KCNK5 (potassium two pore domain channel subfamily K member 5)
- PSRC1 (proline and serine rich coiled-coil 1)
- NALF1 (NALCN channel auxiliary factor 1)
- C6orf15 (chromosome 6 open reading frame 15)
- BTN3A2 (butyrophilin subfamily 3 member A2)
- LSM14A (LSM14A mRNA processing body assembly factor)
- ENPP1 (ectonucleotide pyrophosphatase/phosphodiesterase 1)
- ATG9A (autophagy related 9A)
- TMEM230 (transmembrane protein 230)
- BMP7 (bone morphogenetic protein 7)
- BCR (BCR activator of RhoGEF and GTPase)
- AKIRIN2-AS1
- CHD4 (chromodomain helicase DNA binding protein 4)
- HLA-DRA (major histocompatibility complex, class II, DR alpha)
- SH3BP5 (SH3 domain binding protein 5)
- CENPS (centromere protein S)
- CARMIL1 (capping protein regulator and myosin 1 linker 1)
- CLDN7 (claudin 7)
- ATP2B1 (ATPase plasma membrane Ca2+ transporting 1)
- CYLD (CYLD lysine 63 deubiquitinase)
- DHRS7 (dehydrogenase/reductase 7)
- BAHCC1 (BAH domain and coiled-coil containing 1)

Down-regulated or lower (15):
HBS1L, CD27, PLCB3, KLF3-AS1, ARHGDIA, GORASP2, ATP6V0A1, KLHL20, HADHA, NAV2, CEP135, MYO10, CPA2, DRD1, CYLC1
